Gene set: Dux4-Induced H3 Mark Dux4 GSE119402 1
Species: Homo sapiens
Database: Enrichr library RNAseq Automatic GEO Signatures Human
Study: GSE119402
Set type: genes differentially expressed between conditions of a GEO RNA-seq study

Up-regulated or higher (250):
PAPPA, NKIRAS2, NCOA7, SMIM43, TOP1, PIP4K2C, KPNA5, MKNK2, RP11-554D14.4, ZNF217, DSP, GAS1, ATP13A3, TIPE3, SECISBP2, TET3, SESN2, SESN1, RPL7P35, DNAJA2, SAT1, TBC1D8, RP11-60C6.8, CYRIB, SLC67A1,
SERINC1, CRY2, SPTY2D1, FAM90A28P, YPEL3, TVP23B, POR, CBX4, ATXN7L3B, PLSCR1, ZNHIT2, ETV1, CCNA1, SMOX, DDX49, KDM5B, MED17, FRAT2, SIAH1, ANKRD13C, ZNF608, B3GNT2, PMAIP1, SLC38A9, KIF21A,
TLK1, RSL1D1, ZNF281, MPPE1, EPHX1, PPP2R5A, RP11-295K3.1, PLEKHA5, LTA, SCN2A, TRIM23, PGM2L1, RIC1, HSPH1, TNKS2, LEUTX, LRRC58, CXCR4, ATG2B, HSPA8, PTP4A1, ACAP2, SYT11, VAMP2, PRKAB2,
VPS11, UBC, MIDN, IRF7, TNRC6B, IFIT2, TGFA, SLC22A4, CDC40, CTSD, PARP12, TENT2, ARK2N, RGL1, ZBTB11, PEG10, PLRG1, RFK, NLK, PTEN, PNP, TRIB2, PLEKHA3, KLF3, SRSF8,
ULK1, CREBRF, SLC26A11, MRPL44, SUPT6H, RAB27B, RCC2, ANGPTL2, FOXD3, TRERF1, VPS4B, SLC34A2, CHAC1, FNIP1, ZNF622, SQSTM1, LGR4, ASAH1, SDE2, DUSP4, RAB39B, FOXO1, FBXO33, LNX1, ALYREF,
CDKN2B, BRD2, LTBP1, JMY, OXA1L, CLIP4, PDHX, LACC1, TMEM156, DOCK9, TSPYL2, RRAD, MOAP1, PDGFB, TUT7, USP19, GPCPD1, SLC1A3, TRIM43B, RP11-88I21.1, IP6K2, ZNF24, TFIP11, LOXL4, MEGF10,
PCNX2, CPT1C, KBTBD7, DAZAP2, NXF1, ACVR1, HNRNPF, LDLRAD3, SOX4, TPBG, PELI1, KRT6A, SLC43A2, RBM39, MMP11, SLC2A3, RBBP6, TRIB3, HOXA7, SOX9, RNF103, PHKA1, ARMC9, MCF2, DYRK1A,
TRIM43, NINJ1, TRIM49D1, ARRDC3, SGK1, KHDC1L, HBP1, FAM135A, DDX24, TSC22D3, AKAP8L, HBA1, TFPT, PGPEP1, ATP8B1, RFPL4B, RIT1, RPS6KA2, KDM3A, ANKH, TFRC, ZNHIT6, MCC, CYFIP2, SYF2,
PNRC1, TOB1, SLC6A8, RAB18, FUCA1, YTHDC1, PPP4R3A, SARAF, KCTD12, ZSCAN4, TMEM183A, KLHL21, SSU72L1, RBM4, NOP2, CLK1, PHLDA1, SLCO2A1, NAP1L5, NR1D2, PPM1D, TSC22D1, ZFYVE1, MTF2, ZFAND5,
GPNMB, ELF1, HEXIM1, BOD1L1, WDR74, RGS2, OR2W6P, PPP1R15A, GDE1, ODC1, GTF2F1, NEU1, HSPA1B, NUDT4, BTG1, HSPA1A, PDK4, CPEB2, CCDC126, IFRD1, DICER1, CLPTM1, LRP12, SYNGR2, GDF15

Down-regulated or lower (250):
ABI3BP, ACAT2, ACTG1, AK2, ALDH1A1, ANLN, ANTXR2, ANXA1, AP1M1, APOBEC3B, ARFIP1, ARHGAP11A, ARSJ, ASPM, ATOH8, ATRNL1, AURKA, AURKB, B4GALT1, BACE2, BIRC5, BLM, BUB1, BUB1B, BZW1,
C4orf46, CALU, CCDC15, CCNA2, CCNB1, CCNB2, CDCA3, CDCA8, CDK1, CDK2, CDK6, CDV3, CENPE, CENPF, CENPI, CENPN, CENPO, CEP55, CFL2, CIP2A, CIT, CKAP2, CKAP2L, CKS1B, CKS2,
CMTM3, CMTM6, CPED1, CTSC, CXCL8, CYB5B, CYB5R3, DENR, DEPDC1, DEPDC1B, DIAPH1, DIAPH3, DLG1, DLGAP5, DPY19L1, DPYSL3, DYRK2, ECT2, EHD4, EMB, ERLIN1, FANCA, FANCD2, FANCG, FDPS,
FKBP9, FLVCR2, FOXM1, FTSJ1, G3BP1, GEMIN5, GFRA1, GJC1, GLT8D1, GNPNAT1, GOLT1B, GSPT1, GTSE1, H6PD, HAUS6, HJURP, HMGB3, HMMR, IGFBP3, IKBIP, IL7R, INCENP, IPO9, IQGAP1, IQGAP3,
ITGB1, JPT2, KIF11, KIF14, KIF18A, KIF18B, KIF20A, KIF22, KIF23, KIF2C, KIF4A, KIFC1, KLF2, KNL1, KNSTRN, KRT34, KRTAP2-3, LAMC1, LAMP1, LAMP2, LDLR, LIF, LMNB1, LMNB2, LOXL3,
LYPD6, MAD2L1, MANF, MAP3K3, MAPK7, MBNL1, MDC1, MDFIC, MELK, MLEC, MOB1A, MPP4, MSMO1, MTCL2, MTMR6, MYBL1, MYPN, NCAPD2, NCAPG, NCAPG2, NCAPH, NDC80, NEK2, NEMP1, NFE2L3,
NGFR, NSD2, NUF2, ODF2, OSBP2, OXTR, PAFAH1B2, PAK2, PBK, PCGF5, PDE1C, PEDS1, PGK1, PGM3, PIMREG, PKMYT1, PLIN3, PLK1, PLPP3, PRC1, PRPS2, PRUNE2, PTTG1, PUS7, QKI,
RABL3, RAC1, RACGAP1, RASSF1, RFFL, RHOQ, RMI2, RNASEH2A, RPL22L1, RPS27L, RRAS2, RUMY2, S100A10, SACK1D, SANBR, SCD, SDC3, SFXN1, SGMS2, SGO1, SGO2, SHCBP1, SKA3, SLC16A1, SLK,
SMC2, SMC4, SPAG5, SPDL1, SPTLC2, SREBF2, SRP68, SSR3, STAM2, STMN1, STX2, SUCLG2, SYPL1, TAB2, TACC1, TACC3, TCF19, TCP11L1, TEAD1, TIMELESS, TK1, TMEM107, TMPO, TOP2A, TPX2,
TRIM59, TRIP13, TROAP, TSLIG3A, TTC31, TTPAL, TUBA1A, TUBA1B, TUBA1C, TUBB, TUBB3, TUBB6, TWSG1, UAP1, UBA6, UBE2C, UBE2E3, UHMK1, VANGL1, VCAM1, VKORC1L1, WDR41, WEE1, YWHAH, ZDHHC20
